Gene set: BD-78-MJ16_0.01uM
Species: Homo sapiens
Database: Harmonizome dataset NIBR DRUG-seq U2OS MoA Box Gene Expression Profiles
Description: Dose=0.01uM, Adenosine Phosphate, AMPK activator;nucleotide targeting PRKAG1, FBP2, PRKAG2, PRKAG3 (Novartis, 6083)
Link: https://pubchem.ncbi.nlm.nih.gov/compound/6083
Set type: drug perturbation
Association: gene-drug perturbation associations by differential expression of gene following drug perturbation
Measurement: gene expression by RNA-seq

Increased expression (20):
RPLP1, MYL6, RPLP0, ANXA2, RPS28, RPL11, TIMM8B, TRAP1, RPL35, UBA52, RPL19, ATP5MF, MT1E, RPS16, RPL31, ROMO1, TMSB10, RPLP2, SF3B6, UBD

Decreased expression (1):
TRIM26
